Organism: Homo sapiens
Source: Enrichr library L1000 Kinase and GPCR Perturbations
Set type: genes differentially expressed after knockdown, knockout, mutation or overexpression of the named gene
Resource: https://clue.io/

Up-regulated or higher (300):
RPS17, CREB3L1, MRPL41, SMAD6, AKAP10, ADAMTSL3, EEF1A1, ASL, PKNOX1, PILRB, OLAH, DNAJB1, ZBTB25, CCDC82, LOC100129648, NR1H3, TTLL5, HOXD3, EIF3D, TXLNG, GABRA3, IKZF4, VSX1, CRLF2, LIPE,
ICOS, PRKAA2, HNRNPA2B1, CNKSR2, ASPHD1, SLC66A3, RAD51B, EIF3A, KLF13, FGF12, DGCR11, RPL23A, MCUR1, SMCO4, TNIP2, TEDAR, UMPS, KCNA3, GOLGA8A, FBXL18, AIFM1, JAM2, POU3F3, DEFB4A, MEF2D,
PTGES3, ELP3, LIG3, HLF, LAS1L, PKN2, ZMAT4, DRICH1, YTHDC1, ATP6AP1, SLC25A28, EDN2, NRF1, SMYD3, LARS1, MLH3, CCR10, TRBV10-2, MRPL52, MSH3, DNAAF1, MAPKBP1, TMCO1, HYMAI, GRM1,
CNDP2, SPCS3, STK3, KPNA6, CLCN2, OCRL, NOP16, PARK7, TINF2, ARHGAP4, EPB41L4A, TRMO, TRAV8-3, SDHAP1, MED31, TSGA10, BCKDHB, MGC12488, NCSTN, ZFAND6, RPL37, LCMT2, RPL19, ATP6V1B2, H2BC14,
RPS24, AOX1, USE1, VAMP2, ZNF263, USP29, ZMIZ1, GIT2, CXCR5, OR10C1, NTM, ANXA6, TNFRSF10D, RNF25, GATAD2A, BCL2L14, PLTP, ANGEL1, CC2D2B, SPIN1, ELP6, SPINT3, GPX4, NAA35, HERC4,
GPATCH1, NDUFAF7, RFX1, UQCRC1, RPS8, GPR107, RUNX1, TNR, TALDO1, RBKS, MKLN1, ARHGAP33, SFTPC, AGA, BTNL3, GK, SEC22B, NR0B1, TUBA1B, DDX17, COBLL1, ATP4A, PSMD5, PRPF3, FARSA,
ZBTB11, PEX10, KIF5C, SLC38A10, C10orf95, SHANK2, EFL1, GZMM, PMPCB, KIR3DX1, SLC5A6, NPC1, TBCB, RAB31, TARS1, KDM5B, PDE7B, AMZ2, RAB2A, ZFHX2, MZF1, SBSPON, RPL13, PIAS2, PPP1R26,
FSTL4, MYC, ZMYM3, FASLG, KAT6B, AMELY, ZCWPW1, SARAF, PEX11B, ANTXR1, PIK3C2B, FAXDC2, TPCN1, CACNA1F, LONRF3, PLOD3, DDX39A, GLRX3, CCT3, DCHS2, ITPA, RPL28, MGMT, HLA-DRB4, MAP1A,
MBIP, AMFR, RPRD2, IGLV3-19, GPR176, EZH1, MTUS2, GPR45, DNAJC16, HSPA1L, POLR3D, MAN1A2, PPP1R10, CPM, RPL7A, PORCN, TMEM147, NDUFS2, PAPOLA, TRPM3, BBIP1, SLC2A4RG, LY9, HEXA-AS1, PKP4,
ACTR10, GNG7, MRPS22, DHX16, URI1, ERN2, DFFB, TLX1, RPAIN, MAK16, PRDX3, AFF2, KDM6B, SCN10A, TNK1, KIF20B, DUS1L, PPARD, ABCA8, ERICH1, RPN1, NOL12, KIR3DL3, PSMG1, MTSS2,
SIL1, RNF113A, THTPA, NRP2, ZNF580, DND1, EFCAB6, PEX11A, FAM86C1P, CHTOP, RPS10, SCAND2P, SUV39H1, C22orf46P, DDX28, BRCC3, CHIA, KCNV1, LIM2, PPID, LDB1, NFKBIB, SLC17A2, HNRNPDL, NUP214,
ADPGK, ST8SIA5, SERINC1, FBXL4, NLE1, TMEM212, EXOSC5, BMP8B, TGM2, TBXT, ZSCAN5A, LSM4, TNFRSF10C, KCNJ10, DRD4, F2RL1, FASTKD2, AHI1, CASKIN2, RPS7, UQCRFS1, RPS3A, PPP4R2, SYNE1, NMT1

Down-regulated or lower (300):
ACR, ACTR8, ADAM5, AGBL2, AGGF1, AKIRIN2-AS1, ALDH5A1, AP1S2, AP2A2, APOC3, APOF, ARGLU1, ARID3A, ARPIN, ARR3, BAG4, BBS10, BCAP29, BMP15, BRD9, BTN2A2, C1orf216, C5orf22, C8G, CABP2,
CABP5, CACNB1, CAMTA1, CARS1, CASP10, CCDC90B, CCL16, CCL2, CCL27, CD300C, CDHR2, CDK4, CDON, CELSR1, CERT1, CFAP298, CFAP46, CHD5, CHFR, CHPF, CHRNA2, CLEC4E, CLOCK, COIL, COL11A2,
CPLANE1, CRKL, CRYGB, CUTC, CYP2A7P1, CYP2C19, DERA, DGCR8, DMWD, DNAJA4, DNAJC13, DOCK9, DOT1L, DPF1, DPP6, DPY19L1P1, DRD2, DTNA, DVL2, DYNC1I2, DYNC1LI2, E2F4, ELMO2, ELP5, EMILIN2,
EPO, ERCC4, ESRRB, EXTL1, EZH2, FABP2, FBXW10B, FDPS, FER1L4, FETUB, FHL3, FLT4, FOXH1, FRAT1, GALR2, GARS1, GFM1, GHRH, GLIPR1, GNPDA1, GPR15, GPR32, GRAMD2B, GUCA1A, HCG4B,
HPX, HS2ST1, HSF1, HTR3B, IGFBP5, IL17RC, IL18, IL23A, INPP5J, IQCK, ITIH4, ITPKB, ITPKC, KCNAB3, KCNMA1, KIAA0509, KIAA1654, KLF5, KRT83, KRT8P12, KRTAP1-1, KRTAP5-9, LAMA4, LINC00328, LOC100131825,
LOC100287590, LOC729799, LPCAT3, LRRC23, LUZP4, MADD, MAGI2, MAGOH2P, MAT1A, MMP24, MPP3, MR1, MSRA, MTERF4, MTF1, MTNR1A, MYO10, MYO5A, MYOC, NDUFS3, NEUROD4, NIPSNAP2, NME7, NMRK2, NPR2,
NPVF, NPY6RP, NR6A1, NRSN2, NSUN7, NTRK2, NTSR2, NUBP1, NXPH4, OCA2, OPA1, OPRM1, OPTN, OR12D2, OR1G1, OR6A2, OTUD7B, PACRG, PCDH1, PCDHGA11, PCNA, PCP4, PCSK6, PDE3A, PGAP6,
PI4KA, PIGC, PIGL, PKDREJ, PLAC1, PLEKHB1, PLPPR2, PNLIPRP1, PNMA2, POLR2H, POU5F1P3, POU6F1, POU6F2, PPM1A, PPM1F, PPP1R12A, PRCP, PRDM13, PRDM4, PRKAR2B, PRMT2, PRPF31, PSG1, PSG2, PSG9,
PSMA5, PSMC5, PTCD3, PTPN12, PTPN3, PTPN4, PTPRCAP, PTPRT, PTTG1, PWP2, RAD54L, RAG2, RBPJL, RERGL, RFX3, RGSL1, RHOC, RNF122, RPL10, RPL3L, RPS13, SAMD4A, SAP130, SEC24B, SERPINA7,
SERPINB9, SGCD, SLC12A7, SLC25A1, SLC25A30, SLC61A1, SMA4, SMARCC2, SMU1, SNN, SNX15, SORBS1, SPAG16, SPHK2, SPRYD7, SPTBN4, SSX1, SSX3, ST13, ST8SIA2, STAG3L4, STK24, STX2, STX3, SUGCT,
SUMO4, SYT17, TAAR3P, TAAR5, TAF2, TAS2R14, TAS2R4, TBC1D15, TBK1, TBL1Y, TBX19, TESK2, TEX13B, TEX15, TIMM23, TLR7, TMCC1, TMEM238L, TNFAIP8, TOP2A, TP63, TPH1, TPST1, TRIM15, TRIM48,
TRIM9, TSKS, TSR2, TTC4, TTLL3, TXNDC9, UBE2D1, UBE2D3, UBE2L3, UBE3C, UCP1, UEVLD, UNC5B, USP25, UTP18, WNT16, WSB2, ZFP37, ZFY, ZNF202, ZNF576, ZNF613, ZNF652, ZNF696, ZSCAN12

Gene set: TNIK knockdown 96h HT29
